Set: Pimozide_NCI-H2347
Species: Homo sapiens
Database: Harmonizome dataset Tahoe Therapeutics Tahoe 100M Perturbation Atlas
Description: Pimozide perturbation in NCI-H2347 cell line (Tahoe Therapeutics)
Set type: drug perturbation
Association: gene-drug perturbation associations by differential expression of gene following drug perturbation
Measurement: gene expression by RNA-seq

Increased expression (100):
FN1, GAPDH, EEF1G, TM4SF1, FTH1, GRB10, CCNL1, ACTG1, LIMCH1, LDHA, MAL2, PGK1, TSC22D2, ISG15, PKM, SOX4, GPRC5A, RPL35A, CTSB, FNDC3B, FAM13A, FLNA, MXD1, IFITM1, ALCAM,
PRRC1, SLC2A1, SLC38A1, RPL23, LOC112694756, OCLN, EEF2, GNAS, SMURF1, ITGA3, SEMA3B, TGFBI, S100A6, CD55, COPA, HMGA1, SCD, CITED2, FBXO34, P4HB, KDM5B, NFKBIZ, ARF1, WASF2, LMAN1,
IGFBP3, PTP4A1, COPG1, EXT1, KRT7, AOPEP, PDIA3, UBAP2L, KMT2E, TACSTD2, SEC23A, RPN1, GANAB, MSI2, BASP1, ARHGAP20, UBE2C, TNFRSF21, GFPT1, ANKRD17, TPI1, RAB1A, CREB3L2, SIK3, PLAU,
ANXA2, TUBB, FLNB, FLNC, MEF2D, MRPS6, CD109, POTEF, HELZ, SEC24D, CIB1, YTHDF3, PIM3, HLA-A, FKBP10, AGRN, JUP, PCBP1, PLOD2, PLS3, GOLPH3, PABPC1, WTAP, RAB7A, SEC31A

Decreased expression (100):
HSP90B1 HSPA5 NPM1 ITGA2 FTL NDRG1 ASPH HSP90AB1 PTMA CALM2 LAMC2 YWHAZ TMSB10 ELL2 TMSB4X DTNA TXNRD1 DSPP HNRNPH1 TPM3 PRRC2C CANX UBR5 RPS3 AHNAK
CTNNB1 KTN1 UPP1 ERRFI1 RPS12 ITGB1 DCBLD2 PARP14 GOLGA4 TRIO HNRNPU EPCAM STAT1 S100A10 ZFP36L1 ABTB2 ARL6IP1 NUCKS1 CTNNA1 RPS6 EIF1 SET HSPA8 EZR MSN
TPT1 RPL32 MYO6 MBOAT2 HSP90AA1 RICTOR DSG2 GBE1 NAP1L1 MACF1 RPS17 RPL5 CALM1 SQSTM1 TPM4 MKI67 DST RSRC2 RPS8 KDM3A MEF2A PDIA6 ZFAND3 CENPF NFKB1
BBX HNRNPDL RPL14 NAV2 SDC4 RPLP2 DSTN RPL31 UBA6 RPL3 TOP2A UBE2E2 SEPTIN7 RPS2 ANO6 ANXA1 FHIT RPS27A JMJD1C RPL7 HNRNPA2B1 MYO5B RAB11FIP1 MAP4 RPL19
